# TP53 SIRNA HESC HUMAN GSE76023 RNASEQ DOWN

Organism: Homo sapiens
Source: ChEA3 benchmark signatures
Content: genes that go down after a single transcription factor is knocked out, knocked down or overexpressed (GEO study)

Genes (221):
ACSL4, ADD2, ADD3, AGO1, AKAP12, ALDOA, AMMECR1, ANOS1, AP2B1, ARF3, ARFGEF1, ARL5B, ARL6IP1, ASCC3, ATP5F1B, AZIN1, BASP1, BCAT1, BNIP3, BUB1, BZW1, CAND1, CANX, CAP1, CCNA2,
CCT8, CD9, CEBPZ, CHCHD2, CHD7, CHD8, CLTC, CNOT1, CSE1L, CXADR, DCP2, DCTN5, DDB1, DEK, DHCR24, DHX9, DNAJA2, DPYSL2, DPYSL3, DSG2, DUSP16, DYNC1H1, EEF2, EID1, EIF2AK4,
EIF3CL, EIF3E, EIF4EBP2, EIF4G1, EIF6, ENAH, ENO1, ESYT1, FEM1B, FLNA, FLNB, FLT1, FN1, FZD7, G3BP1, G3BP2, GLDC, GMPS, GNA12, GOLGB1, GPC4, GPR176, GRPR, GSTP1, HAUS6,
HCFC1, HECTD1, HERC2, HLTF, HMGA1, HMGB3, HNRNPM, HSP90AA1, HSP90B1, HSPA4, HSPD1, HUWE1, HYCC1, IARS2, IPO5, IQGAP1, IQGAP2, ITGB1, ITGB5, JMJD1C, KDM5B, KHDRBS1, KIF1B, KIF20B, KIF5B,
KPNB1, LAPTM4B, LARP7, LDHA, LEFTY1, LITAF, LRPPRC, LYPLA1, MAN2A1, MAP1B, MAP4, MCM4, MDN1, MEST, MKI67, MLEC, MSH2, MSN, MT-ATP6, MT-CO1, MT-CO3, MTATP6P1, MTOR, MTREX, MTRNR2L1,
MTRNR2L12, MTRNR2L8, NAP1L1, NCKAP1, NES, NFE2L1, NFE2L3, NLGN4X, NLN, NOLC1, NOTCH3, NPM1, NSD1, NUCKS1, NUDT21, NUP133, NUP160, NUP205, OSBPL8, PABPC1, PAICS, PFN1, PGAM4, PGK1, PGM2L1,
PKN1, PLS3, PMAIP1, POLA1, POU5F1, PPP1CB, PPP1R12A, PRKDC, PRKX, PRPF8, PRR14L, PSMD1, PSME4, PTPN11, PTPRZ1, RAD21, RAD50, RAP2C, RBPJ, RCC2, RNASE12, RPL41, RPS4X, RRM2B, SCRN1,
SF3B1, SHROOM3, SKIL, SLC22A5, SLC25A5, SLC2A1, SLC2A3, SLC39A10, SLC6A4, SLC7A1, SMARCC1, SMCHD1, SNRNP200, SPTBN1, SRSF3, STAG2, STK26, SUPT16H, TBC1D16, TBL1X, THUMPD3, TLN1, TMBIM6, TNKS2, TNPO1,
TOMM20, TOP2A, TOP2B, TP53, TPM3, TUBA1A, TUBA1B, TXN, TXNIP, TXNRD1, UBR4, UBR5, UGP2, USO1, VCAN, VCL, VDAC1, VIM, XRCC5, YWHAZ, ZNF644
